Gene list: CPC018 HEPG2 6H-piceatannol-10.0
Species: Homo sapiens
Database: Enrichr library LINCS L1000 Chem Pert
Set type: genes differentially expressed after treatment with a drug or compound
Resource: https://clue.io/

Up-regulated or higher (51):
PVR, KNL1, ATXN2L, NTRK2, GADD45B, GUF1, IL16, BTNL2, NPTN, KDM5B, HSPH1, SLC5A6, PKP3, IFT81, GAR1, KCNJ16, CLN8, PRLH, NREP, SYNGR3, LOXL1, ASAP2, INVS, FASTKD5, EPAS1,
PTK2B, ADRA1A, ADH5, YIPF1, C5, B9D2, TALDO1, LILRB3, TANC2, CASKIN2, BCL10, ST8SIA3, BIRC2, CDC42EP1, MFNG, DICER1, CD33, ERG, ACP1, CLCNKB, LDLRAP1, ALG12, CRYGC, EFCAB11, CRYGB,
HNRNPA3

Down-regulated or lower (28):
SCRN1, BAHCC1, P2RY14, RRAGA, CCL18, ERN1, P2RY2, ATP2A3, ADCY2, APOE, GATA3, CHRNG, LOC644450, ITIH4, ZNF79, KARS1, SATB1, LIMCH1, ECPAS, ZNHIT2, GABRR2, MCTP1, DRD1, CEP135, LHCGR,
IFT74, ASIP, KIAA0319L
